Organism: Homo sapiens
Source: Enrichr library FANTOM6 lncRNA KD DEGs
Set type: genes differentially expressed after knockdown, knockout, mutation or overexpression of the named gene
Resource: https://fantom.gsc.riken.jp/6/

Down-regulated or lower (13):
- RNF121 (ring finger protein 121)
- WDR77 (WD repeat domain 77)
- PMF1 (polyamine modulated factor 1)
- COL12A1 (collagen type XII alpha 1 chain)
- ZNF277 (zinc finger protein 277)
- KANSL3 (KAT8 regulatory NSL complex subunit 3)
- CDC27 (cell division cycle 27)
- CDK10 (cyclin dependent kinase 10)
- HDGFL3 (HDGF like 3)
- SVIL (supervillin)
- PIGK (phosphatidylinositol glycan anchor biosynthesis class K)
- GATC (glutamyl-tRNA amidotransferase subunit C)
- FGF5 (fibroblast growth factor 5)

Gene list: RP11-527D7.1-ASO_G0225554_AD_04-DEGs
